# CPC015 A549 24H-bibx 1382 dihydrochloride-10.0

Organism: Homo sapiens
Source: Enrichr library LINCS L1000 Chem Pert
Set type: genes differentially expressed after treatment with a drug or compound
Resource: https://clue.io/

Up-regulated or higher (99):
- ADAM23 (ADAM metallopeptidase domain 23)
- ADAMTS7 (ADAM metallopeptidase with thrombospondin type 1 motif 7)
- ADCY9 (adenylate cyclase 9)
- AGL (amylo-alpha-1,6-glucosidase and 4-alpha-glucanotransferase)
- AKR1C1 (aldo-keto reductase family 1 member C1)
- AMACR (alpha-methylacyl-CoA racemase)
- ANXA11 (annexin A11)
- APOD (apolipoprotein D)
- APOE (apolipoprotein E)
- AQP4 (aquaporin 4)
- ARHGAP28 (Rho GTPase activating protein 28)
- ASB4 (ankyrin repeat and SOCS box containing 4)
- ASCL1 (achaete-scute family bHLH transcription factor 1)
- ATN1 (atrophin 1)
- ATP2B2 (ATPase plasma membrane Ca2+ transporting 2)
- ATP6V1F (ATPase H+ transporting V1 subunit F)
- ATXN7L1 (ataxin 7 like 1)
- BABAM2 (BRISC and BRCA1 A complex member 2)
- BAZ2A (bromodomain adjacent to zinc finger domain 2A)
- BCAT2 (branched chain amino acid transaminase 2)
- BHLHE40 (basic helix-loop-helix family member e40)
- CA12 (carbonic anhydrase 12)
- CACYBP (calcyclin binding protein)
- CALCB (calcitonin related polypeptide beta)
- CARTPT (CART prepropeptide)
- CASP10 (caspase 10)
- CAV1 (caveolin 1)
- CAV2 (caveolin 2)
- CCDC144A (coiled-coil domain containing 144A)
- CCT2 (chaperonin containing TCP1 subunit 2)
- CD68 (CD68 molecule)
- CDC14B (cell division cycle 14B)
- CDH8 (cadherin 8)
- CDK2 (cyclin dependent kinase 2)
- CHCHD7 (coiled-coil-helix-coiled-coil-helix domain containing 7)
- CHRDL1 (chordin like 1)
- CLASP2 (cytoplasmic linker associated protein 2)
- COX5A (cytochrome c oxidase subunit 5A)
- CRY2 (cryptochrome circadian regulator 2)
- CT62 (cancer/testis associated 62)
- CYSLTR2 (cysteinyl leukotriene receptor 2)
- DCAF6 (DDB1 and CUL4 associated factor 6)
- DDX27 (DEAD-box helicase 27)
- DGCR6L (DiGeorge syndrome critical region gene 6 like)
- DIPK2B (divergent protein kinase domain 2B)
- DLEC1 (DLEC1 cilia and flagella associated protein)
- DMAC2 (distal membrane arm assembly component 2)
- DNAJC9 (DnaJ heat shock protein family (Hsp40) member C9)
- DSG2 (desmoglein 2)
- DTL (denticleless E3 ubiquitin protein ligase adapter)
- EFNA3 (ephrin A3)
- EPHA3 (EPH receptor A3)
- EPHB2 (EPH receptor B2)
- ESR1 (estrogen receptor 1)
- FAM184A (family with sequence similarity 184 member A)
- FBXO24 (F-box protein 24)
- GAPVD1 (GTPase activating protein and VPS9 domains 1)
- GFAP (glial fibrillary acidic protein)
- GNB5 (G protein subunit beta 5)
- GNG5 (G protein subunit gamma 5)
- GNL3L (G protein nucleolar 3 like)
- GPRASP3 (G protein-coupled receptor associated sorting protein family member 3)
- GUCY1B1 (guanylate cyclase 1 soluble subunit beta 1)
- GUCY1B2 (guanylate cyclase 1 soluble subunit beta 2 (pseudogene))
- HERC5 (HECT and RLD domain containing E3 ubiquitin protein ligase 5)
- HMGXB4 (HMG-box containing 4)
- HOMER3 (homer scaffold protein 3)
- HTR3A (5-hydroxytryptamine receptor 3A)
- IDH1 (isocitrate dehydrogenase (NADP(+)) 1)
- IRS1 (insulin receptor substrate 1)
- KCNQ1 (potassium voltage-gated channel subfamily Q member 1)
- KERA (keratocan)
- LCN2 (lipocalin 2)
- LHCGR (luteinizing hormone/choriogonadotropin receptor)
- MAB21L1 (mab-21 like 1)
- MSH6 (mutS homolog 6)
- MTF2 (metal response element binding transcription factor 2)
- MYDGF (myeloid derived growth factor)
- NAXD (NAD(P)HX dehydratase)
- NOSIP (nitric oxide synthase interacting protein)
- NOTCH1 (notch receptor 1)
- NPM1 (nucleophosmin 1)
- NR0B1 (nuclear receptor subfamily 0 group B member 1)
- NR0B2 (nuclear receptor subfamily 0 group B member 2)
- NR1H2 (nuclear receptor subfamily 1 group H member 2)
- PKP3 (plakophilin 3)
- PLS1 (plastin 1)
- STAT3 (signal transducer and activator of transcription 3)
- STUB1 (STIP1 homology and U-box containing protein 1)
- SUGCT (succinyl-CoA:glutarate-CoA transferase)
- SYTL2 (synaptotagmin like 2)
- TAPBPL (TAP binding protein like)
- TCTA (T cell leukemia translocation altered)
- TIPARP (TCDD inducible poly(ADP-ribose) polymerase)
- TSR3 (TSR3 ribosome maturation factor)
- UTP25 (UTP25 small subunit processome component)
- WSB1 (WD repeat and SOCS box containing 1)
- WWOX (WW domain containing oxidoreductase)
- ZWILCH (zwilch kinetochore protein)

Down-regulated or lower (57):
- PIGH (phosphatidylinositol glycan anchor biosynthesis class H)
- INSL3 (insulin like 3)
- DBH (dopamine beta-hydroxylase)
- SOX11 (SRY-box transcription factor 11)
- PPP2R5D (protein phosphatase 2 regulatory subunit B'delta)
- MFNG (MFNG O-fucosylpeptide 3-beta-N-acetylglucosaminyltransferase)
- PSMD10 (proteasome 26S subunit, non-ATPase 10)
- TSPAN4 (tetraspanin 4)
- LDB3 (LIM domain binding 3)
- WNT7A (Wnt family member 7A)
- CYP51A1 (cytochrome P450 family 51 subfamily A member 1)
- EHD3 (EH domain containing 3)
- MTMR8 (myotubularin related protein 8)
- ABCF2 (ATP binding cassette subfamily F member 2)
- IFI44L (interferon induced protein 44 like)
- PKLR (pyruvate kinase L/R)
- RADX (RPA1 related single stranded DNA binding protein, X-linked)
- REX1BD (required for excision 1-B domain containing)
- PPP1R14B (protein phosphatase 1 regulatory inhibitor subunit 14B)
- OXCT1 (3-oxoacid CoA-transferase 1)
- REEP4 (receptor accessory protein 4)
- WSB2 (WD repeat and SOCS box containing 2)
- SPEN (spen family transcriptional repressor)
- CEND1 (cell cycle exit and neuronal differentiation 1)
- ZFAND5 (zinc finger AN1-type containing 5)
- TIMELESS (timeless circadian regulator)
- PTPN13 (protein tyrosine phosphatase non-receptor type 13)
- TMT1A (thiol methyltransferase 1A)
- SMYD3 (SET and MYND domain containing 3)
- TMEM109 (transmembrane protein 109)
- ADARB1 (adenosine deaminase RNA specific B1)
- IL27RA (interleukin 27 receptor subunit alpha)
- TNIP1 (TNFAIP3 interacting protein 1)
- IQCH (IQ motif containing H)
- HUWE1 (HECT, UBA and WWE domain containing E3 ubiquitin protein ligase 1)
- BMP5 (bone morphogenetic protein 5)
- DYRK1B (dual specificity tyrosine phosphorylation regulated kinase 1B)
- RREB1 (ras responsive element binding protein 1)
- ERBIN (erbb2 interacting protein)
- ALG12 (ALG12 alpha-1,6-mannosyltransferase)
- PPID (peptidylprolyl isomerase D)
- ANK2 (ankyrin 2)
- DAXX (death domain associated protein)
- PRAMEF11 (PRAME family member 11)
- IPO9 (importin 9)
- SLC26A1 (solute carrier family 26 member 1)
- ATP2B1 (ATPase plasma membrane Ca2+ transporting 1)
- TAFAZZIN (tafazzin, phospholipid-lysophospholipid transacylase)
- IFNA2 (interferon alpha 2)
- BLTP2 (bridge-like lipid transfer protein family member 2)
- NPEPL1 (aminopeptidase like 1)
- BBS4 (Bardet-Biedl syndrome 4)
- AURKA (aurora kinase A)
- KATNA1 (katanin catalytic subunit A1)
- ACSL5 (acyl-CoA synthetase long chain family member 5)
- PTPN21 (protein tyrosine phosphatase non-receptor type 21)
- RPA1 (replication protein A1)
